Set: GSE157282 0 V 3 DOXORUBICIN HUMAN
Species: Homo sapiens
Database: Enrichr library RummaGEO DrugPerturbations 2025
Study: GSE157282
Set type: genes differentially expressed after treatment with a drug or compound
Resource: https://rummageo.com/

Up-regulated or higher (286):
ABHD15, ACTL6A, ADAD2, ADAMTS5, ARAP2, ARHGAP20, ARHGEF26, ARPC5L, ASCL2, ATOSA, ATP1B3, ATP2B1, ATP6AP2, B3GLCT, BAZ1A, BCL2L11, BECN1, BEND7, BMAL1, C12orf60, C21orf91, C6orf120, CA2, CALCB, CCDC71L,
CCDC88C, CCNG2, CCNO, CDC42EP4, CDKL5, CDKN2B, CDR2L, CEBPA, CELSR2, CEP85L, CGAS, CGB2, CHST14, CITED1, CLDN5, COLGALT2, COMMD3-BMI1, CORO2A, CRY1, CRYBA2, CSPG5, CSRNP2, CYP1B1, CYP7A1, DDAH1,
DDB2, DGKE, DLL1, DNAI3, DNAJB4, DUSP4, DUSP6, EAF1, EEF1AKMT3, EEF1AKMT4, EFHD1, EGFL7, EGR1, EGR2, EGR3, EIF4E3, ELL3, EMX1, EN2, EPHA4, EPHX1, EPOP, FAM107B, FAM131B, FDXR,
FGFR2, FLT3, FOS, FOSL2, FOXF2, FOXO4, FURIN, FZD7, GABRB2, GAD1, GADD45A, GADD45B, GALNT15, GATA3, GCH1, GFRA1, GIT1, GJB2, GLS2, GPR150, GPR161, H2AC11, H2BC4, H3C7, HAPLN3,
HELT, HEPACAM2, HEY1, HLA-E, HMCES, HOXB9, HOXD1, HSPH1, IL7, ILRUN, ING1, INSM2, INSYN2A, IRF1, IRF4, IRF7, ITPKA, KCNA2, KCNG3, KCNH8, KCNJ12, KCTD1, KCTD13, KDSR, KIAA0040,
KLC3, KLHL15, KLHL28, KLLN, KRR1, L3MBTL3, LBHD2, LBX1, LBX2, LEF1, LETM2, M6PR, MAFB, MAFF, MAN2A1, MAP3K9, MCIDAS, MCOLN1, METTL21A, MEX3B, MEX3C, MFAP3L, MGAT4A, MICB, MICOS10-NBL1,
MMD, MSANTD2, MYCL, MYO10, MYT1, NCEH1, NCR3, NDNF, NETO2, NFIL3, NIP7, NKX1-2, NKX3-2, NOPCHAP1, NR2E1, NR4A2, NRG1, NT5C3A, NT5DC3, NUAK2, NXT2, OGFOD1, OLIG1, OTULINL, OVOL2,
P2RY1, PARP8, PDE4A, PDGFB, PDZD8, PITX1, PLEK, PLK3, PLPP6, PLPPR5, PMAIP1, POLR1D, POLR1G, POLR2H, PPFIA3, PRKCD, PRPS2, PRR7, PRSS23, PTX4, RABEPK, RASGEF1B, RASGRF2, RBM46, RECQL,
RELL2, RFLNB, RGMA, RGS16, RGS17, RGS20, RHBDD3, RHOU, RIPK4, RSRP1, RUNDC3B, SALL1, SAMD8, SATB2, SCML1, SDC4, SEC14L2, SIX1, SIX2, SIX4, SLC10A1, SLC16A10, SLC16A9, SLC35G2, SLC39A6,
SLC43A2, SLC66A1, SLC9A1, SLITRK3, SMIM14, SNTB2, SP5, SPATA13, SPDYA, SPHK1, SPRY2, SPSB1, SSTR2, STXBP1, SULF2, TAPT1, TBCC, TBX21, TCF7, TDRD7, TENT5C, TESK2, THAP10, TIGD3, TLE1,
TLE3, TLE4, TLX1, TMCC2, TMEM178B, TMEM243, TMEM61, TNFRSF10A, TNFRSF10B, TNFRSF10D, TNFRSF21, TNFSF9, TP53, TPBG, TRIM71, TSTD1, TUSC2, UBL3, UBTD1, UBTF, ULBP2, USP1, WBP4, WHRN, WWC1,
YPEL5, YTHDC1, ZBTB22, ZCCHC10, ZCCHC12, ZIC2, ZNF101, ZNF324, ZNF395, ZNF423, ZNF425

Down-regulated or lower (468):
MAP2K7, UBL7, MIS18BP1, PRMT7, NAA40, INTS7, PLCXD1, CHRM2, ZNF605, FSD1L, ARMC6, SRSF10, UBE2V1, NAV1, HEMK2, ZNF568, GEMIN7, PUS3, GEMIN2, RPP30, MRPS27, MTUS2, MED20, BCKDK, VCAM1,
NUBP2, NDRG3, CKLF, MOB3A, APEX2, MRPS10, CAND2, HMGCLL1, ZZZ3, CALHM5, TNS2, WDR76, FAM50B, KRT18, LRIG3, TRIP4, RABL3, TMLHE, SPOP, UBL4A, SLC35B2, CA14, PXMP4, RBM41, TADA3,
FMNL3, CLPB, BRCA1, SNAP47, GREB1, TCEA3, TRIP13, NDUFAF5, NARS2, ANP32A, IFT81, ALDH18A1, GMPPA, FGF7, DHRSX, SAYSD1, SKIC8, DLAT, TMEM18, LRRC27, LMOD1, SNAPIN, PRICKLE1, ACACB, REC8,
SELENOP, NLGN3, SCAMP5, SUOX, PPP1CC, MRPS9, MRPS34, SRL, CDKN3, ARPC5, BBS2, MLST8, PAFAH1B3, MYOM2, CENPK, TOM1L1, DLC1, EXTL1, BKGD, LDLR, COA3, ORC5, SP8, GTPBP3, AARSD1,
SNRNP40, RAD51D, DDX17, ARAP1, SRPRB, MEAK7, CCNA2, TMEM72, YIPF2, USP25, MRPL35, CLDN12, SPOUT1, CENPM, CTNND1, SMG9, HDAC1, RP9, RTL8B, CCT3, RIC3, KIF16B, GCFC2, TTYH2, MRPS18B,
ZFAND1, LIX1, MED7, ZDHHC13, DNAJC7, PRKAG2, RCSD1, TCEA1, ARHGEF1, SRD5A3, FXN, MMADHC, THEM4, FAM241B, FADS2, PARP2, SNRPD2, TSEN2, THAP8, RNASEH2B, AFG3L2, TM9SF1, SLC25A12, SLC46A3, PDE6B,
ZSCAN26, CEP20, OBI1, SLC35B1, MBTPS1, POLR3B, TMEM168, BRD3OS, RABIF, RAD51AP1, PGBD1, MANBAL, PARPBP, SRSF3, SMIM7, URGCP, AAR2, CHMP6, HACL2, COG6, MRPL24, EMP3, TBC1D17, SNX5, FRMD3,
IGFBP5, RAD50, GPR180, TRIM56, CREB3L4, ZCCHC4, NME6, XPO4, ZNF606, OSBPL5, GPAM, SLC18B1, PBX1, ZNF71, DDAH2, SMIM10L1, G2E3, NUDT9, ZNF879, CHCHD6, RNF216, PPT1, MAP4K2, NUF2, ID3,
ZNF45, RFC3, MRPL57, LMNB2, E2F6, TEDC2, TPCN2, ZNF765, EPN3, FBXO4, AKAP6, CGNL1, CDIN1, CENPI, HMGCS1, PDK2, NMRAL1, CWC22, NECAP1, CENPE, ZNF608, PGAP2, RNF41, SRRT, SLC19A1,
RPUSD3, SRSF1, NOL7, SLC2A10, DMAP1, SLC39A3, DNMBP, LPIN1, RPP21, SAR1B, DOK7, HSPB2, HEY2, CCDC106, ZNF248, FAM217B, SNX12, EFL1, WDR18, NBPF1, MIER2, ZNF511, IQCC, KCNJ5, IFRD2,
PRRC1, APOBEC3B, MCRS1, CDK4, EEF1E1, ADAT2, PTCD2, DEMA1, UFSP2, HDHD2, MRPL19, STRIP2, SLC35B4, MRPL1, MDM4, FASTKD2, TMEM209, BLOC1S5, SMARCA1, USP5, PRUNE1, DTD1, EFCAB7, NSUN5, FXYD6-FXYD2,
CNOT10, TMEM53, CCDC34, ZNF74, MMAB, SPART, MRPL16, PIGB, DSN1, COX19, PKP2, H4C15, RIOX2, TESC, METTL5, PHF20, CDC6, CHEK2, RFX5, ZSCAN22, TCHP, ZFP57, TBC1D19, TAB1, STK16,
KLHL9, KCTD20, ZNF331, MRPL15, DHCR7, MYNN, RPL39L, ZNF713, PRDM16, NELFE, CNOT7, YEATS4, ZNF69, PUF60, ARHGEF10L, TMEM161A, LRP12, TMEM35B, RFXANK, NSMCE4A, MIA3, ARL2BP, ZNF346, DTX3, USP48,
GDF2, CLIC1, PNMA8A, LSM2, VWA5A, CDCA7L, RBM18, ALKBH4, ZDHHC12, MTRES1, MVB12A, LMF1, PPWD1, SETX, ACOX3, ZNF354C, EEFSEC, B3GALNT1, ANXA7, VAPA, FUBP1, API5, DDX1, ZNF22, C19orf47,
MCM5, SPNS1, NUP37, MAMSTR, TNS3, ZNF567, IFT52, GET4, ABRAXAS1, KHK, SMARCB1, RDH13, UBE2Z, PWP1, MCAM, SLC39A14, SSR1, DPF1, FPGT, RAB8A, LRIG2, RAB10, CINP, NLRP2B, SPHK2,
PLEKHG4B, RBSN, PTPRA, FRY, SLC29A2, PATL1, SRSF7, APPL2, CEP72, VPS72, MCM7, PLRG1, DBN1, KLHL13, RBL1, PRMT2, SNX17, BACC1, DTWD1, ZNF880, CCDC107, SNRNP35, NELFCD, SLC28A3, TMEM177,
AARS1, BLM, PPIL2, ITGB1BP2, NOB1, HAUS7, ZNF140, TTK, AMACR, PRKRIP1, VWDE, LRRC20, FARSB, PLEKHA7, TMEM220, MAGEF1, TTLL1, FRMD4B, CUTC, POPDC3, EYA1, CHAF1B, TRAK2, CRLF3, HMBS,
MYZAP, CEP41, GTF3C3, MMUT, CDPF1, TATDN3, CYP51A1, PBK, ELP6, SRI, ARMC7, SLC1A3, BCL2L1, ENG, MED22, TLE6, ARMCX5, SLC25A22, RWDD3, CACFD1, LSM14A, ZNF512, MPHOSPH6, GSPT2, EXOSC9,
MRPL41, DLGAP5, PRPF39, ZNF226, CEP57L1, MED9, SAMTOR, GLOD4, RAD51, DUSP12, HSD17B11, NDUFC2-KCTD14, HSPBP1, CREB1, ALG1, ANAPC4, HTD2, ZMYM6
